DDI2
Homo sapiens, CM4AI KOLF21J CRISPRi Gene Perturbation Atlas, Harmonizome

Up-regulated genes (257):
AADACL3, ABCA12, ABCA13, ABCA4, ABCG8, ABI3, ABLIM3, ACKR1, AHRR, ALDH3B1, ALDH8A1, ALOX15, AMER2, ANKRD33, ARAF, ARHGAP15, ARHGAP36, ARNT, ARSI, ASB8, AZIN2, BANF2, BATF3, BEST3, BMI1,
BNIPL, BTBD18, BTK, C11orf42, C11orf91, C17orf107, C5AR2, C7orf25, C8G, CABP4, CALML6, CAMK2A, CASP8, CATSPERT, CCDC166, CCDC27, CCDC28B, CCNJL, CD22, CD80, CD8A, CDCP2, CDHR5, CEBPA, CEMP1,
CFAP184, CHRNA6, CIMIP6, CLDN1, CLDN5, CLEC18A, CLEC18C, CLEC20A, CLEC4G, CLXN, COLEC10, CPEB3, CPNE5, CRYBB3, CSMD3, CTSF, CXCR4, CYS1, DAND5, DGAT2, DHTKD1, DISP2, DNAH6, DNASE2B, DTNA,
DUOXA1, EBF2, EBI3, EBLN1, EFHB, ELOA2, ETV1, EXD1, FAM151A, FAM20B, FAXDC2, FBLN5, FER1L6, FLI1, FMO3, FOXA2, FRMD3, GAGE10, GALNT18, GATAD2B, GET4, GGTA1, GHRH, GJB7, GLIPR1L2,
GNAT2, GPR160, GRIN1, GRK7, GUCY2F, HBQ1, HCN4, HLF, HMGCLL1, HMX3, HNMT, HORMAD1, HSPA1L, IFITM10, IGSF6, IL33, IQSEC3, ITGA10, ITGA8, ITGAD, JOSD2, JPH2, KCNAB3, KCNK3, KCNS1,
KCTD4, KIF5A, KISS1, KISS1R, KLHDC8A, KRT81, LAIR1, LBP, LDHC, LGALS4, LOXHD1, LRG1, LRRC55, LRRC8E, LRRN3, LRRTM1, LSMEM2, LTF, LY6G5C, MAN1A2, MANSC4, MAOB, MAP6D1, MEIS2, MIP,
MLLT1, MMP20, MOGS, MPP7, MS4A4E, MSL1, MTO1, MYPN, NBPF26, NCAN, NDUFA6, NDUFAF2, NHLRC1, NLRC4, NOD2, NOMO2, NPAP1, NPIPA9, NPNT, NUDT7, NYAP1, OAZ3, OR56B1, PABPC1L2A, PAPOLB,
PCDHA6, PCDHB6, PCDHGA11, PCDHGA12, PCDHGB1, PDXP, PGBDF, PIK3C2B, PLK5, PPP1R9B, PRB1, PRR15L, PRRT1B, PSKH2, PTP4A1, PVRIG, RAB7B, RAD21L1, RASA4B, RBKS, REP15, REST, RFPL1, RGS22, RHEX,
RIMBP2, RNF166, RPL37A, RPS27, RUNX1T1, RUNX3, SACK1A, SCPPPQ1, SCUBE3, SERPINA5, SERPINF1, SH2D6, SH2D7, SH3TC2, SLC16A7, SLC2A2, SLC4A10, SLC5A2, SLC6A3, SMIM22, SNX31, SPATA31H1, SPDYE21, SPINK14, SPMIP11,
SPMIP3, SPP2, ST18, STOX1, SYT5, TEX48, TFAP2E, TFPI, TMEM132D, TMEM132E, TMEM151A, TMEM171, TMEM42, TMEM61, TMOD2, TOMM20L, TPRG1L, TTC22, UBE2QL1, UNC45B, USP20, USP37, VPS35L, XAF1, YES1,
ZBED6, ZMYM1, ZNF142, ZNF436, ZNF443, ZNF835, ZSCAN20
